Genes Down-Regulated In Expression In Expanded CAG Repeats Vs Control ESCs After 4D Of Neuronal Differentiation GSE9760
Homo sapiens, Enrichr library HDSigDB Human 2021

Study: GSE9760
Set type: gene signatures collected for Huntington's disease research
Resource: https://www.hdinhd.org/

Genes (931):
ABCB1, ABHD5, ABTB2, ACOT9, ACP3, ACTA1, ACTA2, ACTC1, ACTG2, ACTN3, ACTN4, ACTR1B, ADAM19, ADAMTS1, ADAMTS15, ADAMTS5, ADCY1, ADGRA2, ADGRB3, ADGRG6, ADK, ADRB2, ADRB3, AFAP1L2, AFF1,
AFF2, AGPAT2, AGTR1, AHDC1, AHNAK, AHNAK2, AHR, AJUBA, AKAP12, ALCAM, ALDH1A1, ALDOA, ALOX15, ALYREF, AMOT, AMOTL2, ANGPT1, ANK2, ANO4, ANXA1, ANXA11, ANXA2, ANXA2P2, ANXA3, ANXA4,
ANXA5, ANXA6, ANXA7, AP1M2, AP1S3, APELA, APLNR, APOD, APOE, ARAP2, ARAP3, ARC, ARFGAP3, ARHGAP24, ARHGAP28, ARHGAP29, ARHGAP8, ARHGEF16, ARID3B, ARL4C, ARL8A, ARPC5, ARRDC3, ARSK, ASB12,
ASS1, ATF3, ATP10A, ATP10D, ATP6V0E1, ATXN1, B3GNT7, BAMBI, BCAM, BCAR1, BCL2, BDNF, BET1L, BEX3, BMERB1, BMP2K, BMP4, BMP6, BMP7, BMPR1A, BORCS6, BRIX1, BSCL2, BTG2, BTG3,
BTLA, C1QTNF12, CA10, CA2, CA4, CABLES1, CABP7, CACNA2D1, CALB2, CALCA, CALCOCO1, CALCR, CALD1, CALML4, CAPSL, CARD10, CASS4, CAV1, CAVIN1, CBFA2T3, CBLN1, CBR3, CCDC85A, CCDC93, CCN1,
CCN4, CCNB1IP1, CCR1, CD151, CD9, CDADC1, CDC42EP1, CDC50B, CDH1, CDH13, CDK17, CDK18, CDK6, CDKL2, CDKN1A, CDKN1C, CDKN2A, CDKN2B, CDON, CEBPD, CEMIP2, CEND1, CEP170B, CFLAR, CGNL1,
CHCHD10, CHD2, CHRDL1, CHRNB1, CITED4, CKB, CKMT1A, CKMT1B, CLDN3, CLDN4, CLDN6, CLDN7, CLU, CNN1, CNN2, COBL, COL11A1, COL12A1, COL18A1, COL5A1, COL8A1, COLEC12, CP, CPEB2, CRB3,
CREB3L2, CRIP1, CRIPTO, CRIPTO3, CRYAB, CSF1, CSRNP1, CSRP1, CST3, CTNND1, CUL4B, CXCL12, CYB5R1, CYFIP2, CYP26A1, CYRIA, DAB2, DACH2, DANCR, DDAH1, DDX3X, DDX3Y, DENND2C, DEPDC5, DEPTOR,
DGKA, DHCR24, DMTN, DNAJB4, DNASE2, DNMT3B, DNMT3L, DOCK5, DPPA2, DPPA4, DPPA5, DSE, DSG2, DSP, DST, DSTN, DTNA, DTX1, DUSP10, DUSP5, DUSP6, DUSP9, DYSF, ECSCR, EDDM13,
EDN1, EEF1D, EFNA3, EGFR, EGLN3, EGR2, EGR3, EHD4, EIF2S3, EIF2S3B, ELL2, ENO4, ENPP2, ENPP3, EPCAM, EPHA2, EPHA4, EPPK1, EPS8, ERAS, ERBB3, ERRFI1, ESRP1, ESRRB, ESYT1,
ETS1, EVA1B, EXOC3L4, EXOC6B, EZR, F11R, F2RL1, F3, FABP3, FAM177A1, FAM184B, FAM43A, FBLIM1, FBXL7, FBXO15, FBXO2, FCGBP, FERMT3, FEZF1, FEZF2, FGF19, FGF4, FGF5, FGFBP1, FHDC1,
FHL2, FILIP1L, FKBP7, FLNA, FLNB, FLNC, FLT1, FN1, FOLR1, FOS, FOSL2, FOXA2, FOXC1, FOXD4, FOXD4L1, FOXD4L3, FOXD4L4, FOXD4L5, FOXD4L6, FOXG1, FOXH1, FOXO1, FRAT1, FRAT2, FRRS1L,
FRY, FRZB, FST, FYRD1, FZD5, FZD7, FZD8, GADD45A, GADD45B, GALNT3, GALR2, GAS2L3, GASK1B, GATA3, GBP1, GBP2, GBP3, GBX2, GDF10, GDF3, GGCX, GJB4, GJB5, GLI1, GLIPR2,
GNAS, GNB4, GNG2, GNG3, GPC3, GPC4, GPRC5C, GRB10, GRHL2, GRHL3, GSN, GSTM1, GSTM2, GSTM5, GSTT2, GSTT2B, GTSF1L, H1-2, H2AX, H2BC10, H2BC11, H2BC21, H2BC4, H2BC5, H2BC6,
H2BC7, H2BC8, HABP4, HACD1, HBEGF, HCK, HEPH, HERC3, HES1, HHIP, HIVEP2, HLA-DQA1, HLA-DQA2, HM13, HOPX, HOXA1, HS6ST1, HSD17B11, HSPB1, HSPB2, HSPB8, HSPG2, HUNK, HYPK, ICAM1,
ID2, ID4, IER3, IFITM1, IFITM2, IFITM3, IGDCC4, IGFBP2, IGFBP3, IGFBP5, IL17D, IL3RA, ILK, INF2, INO80E, INSL6, IQCJ-SCHIP1, IQGAP1, IQSEC2, IRAK2, IRF2BP2, IRF6, IRS1, ITGA3, ITGA8,
ITGB5, JAK2, JAZF1, JCAD, JPH4, JUN, JUNB, JUP, KBTBD3, KCNA1, KCND1, KCNF1, KCNJ3, KCNK6, KCNK9, KCNMA1, KDF1, KDM6A, KIAA1217, KIF26B, KIFC2, KIRREL3, KLC3, KLF2, KLF5,
KLF6, KLF7, KLF9, KLHL21, KLHL29, KRT18, KRT19, KRT7, KRT8, KYNU, L1TD1, L3MBTL3, LAD1, LAMA1, LAMA5, LAMB1, LAMC1, LAMC2, LAPTM5, LARP1B, LASP1, LATS2, LBH, LDHA, LDHB,
LEFTY1, LEFTY2, LGALS1, LGALS3, LHFPL6, LHX2, LIFR, LIN28A, LINC01089, LLGL2, LMO4, LMO7, LORICRIN, LOXL2, LPAR4, LPAR6, LPIN1, LPP, LRIG3, LRP2, LRRC3, LRRFIP1, LRRK2, LRRN4, LTB,
LXN, LYPD6, LYPD6B, MAF, MAFF, MAGI2, MALAT1, MAP6, MAPK10, MAPK4, MAPKAPK3, MARVELD2, MASP1, MAST4, MATN2, MB21D2, MBD2, MBNL2, MCC, MCTP2, ME1, ME3, MEIS2, METRNL, MFAP3L,
MFSD2B, MID1IP1, MIR17HG, MIR22HG, MIRLET7D, MKRN1, MKRN4P, MME, MORC1, MPZL2, MS4A4A, MS4A4E, MT1X, MT2A, MTA3, MTERF1, MTHFS, MTM1, MTMR11, MTTP, MTUS1, MYADM, MYH7, MYH9, MYL12A,
MYL12B, MYL3, MYL4, MYL6, MYL9, MYMX, MYO10, MYO1C, MYOF, NABP1, NANOG, NANOGP1, NANOGP8, NAV2, NCAM1, NCEH1, NDRG1, NDUFB1, NEAT1, NECTIN2, NEK7, NET1, NFE2L2, NFIA, NFIB,
NFKBIA, NFKBID, NFKBIZ, NIBAN2, NID1, NID2, NKX2-2, NOCT, NODAL, NOTCH2, NPNT, NPPB, NPR3, NPTX2, NR0B1, NR4A1, NR4A2, NR4A3, NRCAM, NRP2, NTF4, NTRK2, NUAK1, NUPR1, NXF1,
ODC1, OLFML1, OLIG3, OPRL1, ORAI1, ORAI3, OSBPL5, OSTF1, OTUD1, OTUD7B, P3H2, P4HA1, PALM2AKAP2, PAPPA, PARM1, PATJ, PATL2, PAWR, PCDH1, PCDH19, PCDH7, PCF11, PCOLCE, PCSK2, PCYT1B,
PDCD2L, PDE5A, PDGFA, PDGFB, PDK1, PDLIM1, PDLIM2, PDLIM3, PDLIM5, PDLIM7, PDPN, PDZD2, PDZRN3, PEAK1, PEG10, PENK, PERP, PEX6, PFKFB3, PFKL, PFKP, PGM1, PHLDA2, PHLDA3, PHOX2A,
PHOX2B, PID1, PIEZO1, PIH1D2, PIK3CB, PIM1, PIM2, PIM3, PITX2, PKDCC, PKP2, PLA1A, PLA2G1B, PLA2G7, PLAGL1, PLCD1, PLCE1, PLCXD1, PLEKHF2, PLK2, PLOD2, PLP2, PLPPR1, PLXNA2, PMAIP1,
PMEPA1, PNPLA3, PODXL, POU3F1, POU5F1, POU5F1B, PPARD, PPCS, PPDPF, PPP1R13B, PRAG1, PRDM1, PRICKLE1, PRKAA2, PRKX, PRKY, PRMT8, PRPH, PRR5, PRSS23, PRSS8, PSMA8, PTCH1, PTCH2, PTCHD1,
PTGER4, PTH1R, PTH2R, PTK2B, PTPN14, PTPN3, PTPN6, PTPRM, PTX3, PVR, PVT1, PXDC1, PYCARD, RAB11FIP1, RAB22A, RAB25, RADIL, RAP2C, RARG, RASGRP2, RASGRP3, RASL11B, RASSF3, RB1, RBIS,
RBKS, RBM3, RBMS1, RBMX, RBPMS2, RCAN2, RDH10, REEP5, RERG, REST, RET, RGS9BP, RHPN2, RHPN2P1, RIC1, RIPK2, RIPK4, RLN1, RLN2, RNASE4, RNF128, RNF17, RNPC3, ROR1, RPL39L,
RPS6KA5, RRBP1, RUNX1T1, S100A10, S100A11, S100A6, S1PR3, SACK1H, SALL3, SALL4, SAMD4A, SCHIP1, SDC4, SELENOP, SEMA3A, SEMA3C, SEMA3E, SEMA6A, SERINC5, SERPINB6, SERPINH1, SERTAD1, SERTAD4, SETD7, SFN,
SFRP1, SGMS2, SH3BGR, SH3BP4, SHB, SHC1, SHC3, SHH, SHISA2, SHISA9, SHROOM2, SHROOM3, SIRPA, SIRPB1, SIRPG, SIX1, SIX6, SKAP2, SKIL, SLC12A4, SLC16A3, SLC27A2, SLC27A3, SLC2A14, SLC2A3,
SLC35D1, SLC35D3, SLC39A4, SLC39A8, SLC40A1, SLC43A2, SLC4A11, SLC5A5, SLC66A3, SLC75A1, SLC7A3, SLC7A7, SLC9B1, SLCO1A2, SLITRK4, SMAD6, SMAD7, SMAGP, SNAI1, SNAI2, SNHG7, SORCS1, SOSTDC1, SOWAHB, SOX17,
SOX2-OT, SOX6, SPARC, SPEG, SPINK1, SPINT1, SPINT2, SPP1, SPTA1, SPX, SRF, SRGN, ST14, STAP2, STBD1, STEAP1, STEAP1B, STK26, STMN2, STON2, STUM, STX3, SULF1, SUSD6, SYCP3,
SYDE1, SYK, SYNJ2, SYNM, SYNPO2L, SYT1, SYT13, TAGLN, TAGLN2, TANC1, TAPBP, TBXT, TCEA3, TCEAL9, TCF7L1, TCIM, TCP11X2, TDH, TEC, TEK, TESK2, TEX19, TFCP2L1, TFE3, TGFB1I1,
TGFB2, THBS1, THUMPD3-AS1, THY1, TIMP3, TINAGL1, TIPARP, TLN1, TM9SF1, TMBIM1, TMCC3, TMEM150C, TMEM163, TMEM238, TMEM51, TMEM63B, TMEM88, TMPRSS5, TMSB10, TMTC2, TNC, TNFAIP3, TNFAIP6, TNFRSF12A, TNFRSF21,
TNFSF11, TNNC1, TNRC18, TOMM40L, TOX, TP53INP2, TP73, TPCN1, TPD52L1, TPI1, TPM1, TPM2, TRIL, TRIM35, TRIM6, TRIML1, TSPAN17, TSPO, TTC32, TUBA4A, TUBB6, TWIST1, TXNIP, UCP2, UGT8,
UNC45B, UPP1, UTF1, UTY, VASN, VCL, VGF, VGLL3, VRTN, VWC2, WDR1, WDR38, WNT8A, XKR6, YDJC, ZC3H11A, ZC3H11B, ZDBF2, ZFAT, ZFP36, ZFP42, ZIC3, ZIC5, ZMYND8, ZNF185,
ZNF365, ZNF426, ZNF606, ZNF750, ZNF780A, ZSCAN10
